Organism: Homo sapiens
Source: Enrichr library LINCS L1000 Chem Pert
Set type: genes differentially expressed after treatment with a drug or compound
Resource: https://clue.io/

Up-regulated or higher (106):
AAK1 AASS ABCA4 ACO2 ACVR1 ADAM28 ADH5 AK2 ALDH4A1 ALMS1 ANO10 APBA1 API5 APIP APOE AQP1 ARHGAP19 ARHGAP22 ARIH1 ARL4C ASS1 AXIN1 B9D2 BCKDK BIRC2
BLVRB BMP10 C1orf35 CACNG4 CBLL1 CCDC144A CD300A CDHR1 CDK17 CDV3 CEP76 CIZ1 CLDN15 CLN5 CLTA COLGALT2 CPD CPNE6 CREB1 CRTC3 CRY2 CTTN CYP1A2 CYP51A1 DNTTIP2
EIF3M EPOR EPS8L2 ERG ERLIN1 FAIM FAM131B FLJ42627 GADD45B GHR GRN GTF2H3 H4C4 HCRT HEMK1 HLA-DRA HSD17B11 HTR5A ID4 JMJD7 JPT2 KCNJ3 KIF5C KNL1 LAP3
LDLRAP1 LOXL1 LSM14A NKAPD1 NPHP4 PAX4 PLCE1 PPARG PPIL2 PTK2B PTN PTPN13 RAD50 RHOV RRP1B SH3BP5 SLC14A2 SLC27A3 SLC5A6 SNHG32 SPICE1 STIMATE TANK TLCD3A TLE6
UNC93B1 UTP14A YJU2 ZC3H7B ZNF148 ZWILCH

Down-regulated or lower (64):
- ABHD2 (abhydrolase domain containing 2, acylglycerol lipase)
- ACOX1 (acyl-CoA oxidase 1)
- AGPAT4 (1-acylglycerol-3-phosphate O-acyltransferase 4)
- ALAD (aminolevulinate dehydratase)
- API5 (apoptosis inhibitor 5)
- APOE (apolipoprotein E)
- APOOL (apolipoprotein O like)
- ATXN1 (ataxin 1)
- ATXN2L (ataxin 2 like)
- BAD (BCL2 associated agonist of cell death)
- BLNK (B cell linker)
- BLOC1S1 (biogenesis of lysosomal organelles complex 1 subunit 1)
- BTF3 (basic transcription factor 3)
- CACNB2 (calcium voltage-gated channel auxiliary subunit beta 2)
- CALY (calcyon neuron specific vesicular protein)
- CAPRIN1 (cell cycle associated protein 1)
- CASP10 (caspase 10)
- CCHCR1 (coiled-coil alpha-helical rod protein 1)
- CCNC (cyclin C)
- CD164 (CD164 molecule)
- CD86 (CD86 molecule)
- CDC14B (cell division cycle 14B)
- CIB2 (calcium and integrin binding family member 2)
- CMAS (cytidine monophosphate N-acetylneuraminic acid synthetase)
- DAXX (death domain associated protein)
- DMAC2 (distal membrane arm assembly component 2)
- DOCK9 (dedicator of cytokinesis 9)
- DYRK2 (dual specificity tyrosine phosphorylation regulated kinase 2)
- EFHD1 (EF-hand domain family member D1)
- EGFR (epidermal growth factor receptor)
- EML3 (EMAP like 3)
- ENPP1 (ectonucleotide pyrophosphatase/phosphodiesterase 1)
- FNDC3A (fibronectin type III domain containing 3A)
- GABBR2 (gamma-aminobutyric acid type B receptor subunit 2)
- GAL (galanin and GMAP prepropeptide)
- GINS2 (GINS complex subunit 2)
- H2BC8 (H2B clustered histone 8)
- HESX1 (HESX homeobox 1)
- HLA-F-AS1 (HLA-F antisense RNA 1)
- HROB (homologous recombination factor with OB-fold)
- IL13RA1 (interleukin 13 receptor subunit alpha 1)
- IMPG1 (interphotoreceptor matrix proteoglycan 1)
- IPO7 (importin 7)
- ISL1 (ISL LIM homeobox 1)
- JADE2 (jade family PHD finger 2)
- L1CAM (L1 cell adhesion molecule)
- MAP1LC3B (microtubule associated protein 1 light chain 3 beta)
- NR2E3 (nuclear receptor subfamily 2 group E member 3)
- NR3C1 (nuclear receptor subfamily 3 group C member 1)
- NRP1 (neuropilin 1)
- OXCT1 (3-oxoacid CoA-transferase 1)
- PPAT (phosphoribosyl pyrophosphate amidotransferase)
- PTPN12 (protein tyrosine phosphatase non-receptor type 12)
- PVALB (parvalbumin)
- PVR (PVR cell adhesion molecule)
- PYGL (glycogen phosphorylase L)
- RPN1 (ribophorin I)
- SNTB2 (syntrophin beta 2)
- TFG (trafficking from ER to golgi regulator)
- TIMELESS (timeless circadian regulator)
- WDR26 (WD repeat domain 26)
- WNT7A (Wnt family member 7A)
- WSB2 (WD repeat and SOCS box containing 2)
- XPO6 (exportin 6)

Set: CPC009 HEPG2 6H-BRD-K95138506-10.0
